BRD-K41287744
Homo sapiens, Harmonizome dataset LINCS L1000 CMAP Chemical Perturbation Consensus Signatures

Set type: small molecule perturbation
Association: gene-small molecule associations by differential expression of gene following small molecule perturbation
Measurement: gene expression by L1000 assay

Increased expression (301):
RUNX1T1, EPRS1, ELAC2, SCN11A, IL33R, PAFAH1B1, NTRK1, SLC38A1, EHHADH, CNTN6, SLC2A2, ALDH8A1, KLF8, IL12RB2, NPR2, RAI2, GBA3, PANX1, CNDP2, USP53, TXNL4B, TMEFF1, LIPC, F9, ZIC3,
KDM4C, SIRT4, KRTAP9-9, FETUB, CYP2C8, ZNF157, VENTXP1, EPHA7, GPM6B, ZNF682, ATP5F1B, ZNF81, RNF44, SLC22A1, TRPV1, PDZK1, KIF16B, RPL6, AFM, PTCH1, OCRL, BAZ2A, LRAT, PLAG1, IMPG1,
ADAMTS3, ANGPTL3, UGT2B4, ELOVL6, MBL2, GLDC, SULT2A1, CCNA1, CALCB, SLCO4C1, FAM174B, RSF1, CNR1, KLKB1, SIGLEC6, CXXC1, SPAG6, NRDE2, CLCA2, COL21A1, AFF2, RORB, GLRA3, GNRH1, PAPOLG,
BPESC1, TAC1, TMEM131, POU1F1, ADAM23, STK10, HIP1, IL3, F13B, MAD1L1, SPO11, F10, SOX17, MN1, ZNF407, SH3TC2, AFAP1, HAO1, EEF2, C9, MIA2, VPS39, MINDY2, IFNA8, AKR1D1,
TAPBP, H2BC5, ADAM12, ZNF780B, TMEM120B, SH3BP4, SOX11, RPL37, FAM20B, SERPIND1, RUNX3, ANKRD55, PPFIA1, AMACR, ADD2, SRD5A1, GSTK1, SERPINC1, SLC38A4, P3H1, MAP4K1, SACS, CYSLTR1, TRIM58, MAGIX,
PDZRN4, PTH2R, DST, WWC3, MTCL1, PLXNA1, GPR88, UNC93A, CRHBP, KIF11, TAT, NFASC, LOC202181, ABCB4, PARP1, GYPE, KIAA0040, SLC2A9, GCM1, SLC38A10, ADGRL2, TMCC1, ARG1, HLA-C, SAR1A,
ADAMTS20, MCCC2, FRMPD1, IGF2R, DHTKD1, ZNF609, PDE12, IL6R, IFNA1, PRKX, CADPS, KRTAP4-7, CRMP1, SLC75A1, EPHB4, IKZF3, TGS1, SHANK2, KLC1, POU5F1P3, TRPM1, RNF4, IFITM2, SLC4A10, CLCA3P,
AMELX, MAPRE2, SKIC3, PABPC3, WNT2B, CYP3A4, MOGS, GYS2, ACKR4, PTHLH, CETN3, SCN8A, GCM2, ZKSCAN1, PIP, SORL1, CDO1, PPP1R10, PRMT8, TMEM97, ADAR, PHF24, PPEF2, SMG1, COL6A2,
IER5, APCS, TMEM35A, TRPC6, C8G, RARS2, PLOD3, ABCB11, HLA-F, ZNF80, RDH16, CRABP2, C8A, GABRG3, KLHL20, CORIN, PDS5A, MED17, CMKLR2, TBCB, KLK5, IRF3, SLC13A1, HERC4, GAREM1,
ZNF695, GARNL3, RGS14, TDO2, PSG3, LINC00588, SNHG3, TRPC5, GNB1, CEP72, ACOXL, CFHR5, KCNV1, CALCA, ZNF674, MIA3, TUBB2B, GUCA1A, SLC17A3, SV2C, ANKS1A, ADGRA2, REC8, CBX1, BHMT2,
MCF2L2, ANO1, PTH, DKK2, BRCA2, POU2F1, PRKD2, STX3, COL6A1, AVL9, RIPOR2, SERPINB9, CYP3A7, HNRNPA1, COL5A1, PMCH, ENDOD1, PPBPP2, UGT2A3, FMO5, EGFL6, CAVIN3, SOX18, APOC3, COBL,
PCBD1, FBLN5, SYCE1L, HCN4, ROCK2, SAA4, OR2F2, TTR, PLAT, DUSP11, DUSP5, CEP295, SERPING1, EPYC, SHOX2, CACNA2D3, FMO1, MICAL1, TRIB3, RFPL1, TEC, ST8SIA5, PITPNM3, CYB5R2, CBLB,
C8B

Decreased expression (275):
LSM3 ATP5F1E PDE8B CCRL2 NENF UBE2E1 HDDC2 COX17 WTAP H1-6 GGTLC2 ERCC8 CD1A CPVL PDXK MTCH2 PSMA6 PDK4 SLC25A40 RABL6 SSX7 TBL2 CXCL3 TRAPPC2L LSM4
MS4A5 TIMM8B FAM162A YY1 BTBD1 PADI1 NEDD8 LINC01565 TBXAS1 DRG1 VTI1B SSX3 CYP2A13 FOLR2 UBASH3A MEPE RPA3 AIF1 PALS1 PSMB2 SNF8 TRIM17 ATP5MF CORO1C PSMA4
ZNF134 MRPL40 GABPA NEURL1 HSBP1 CYRIB RNF141 NRAS POLR2F NDUFB7 GABRA1 PPIH CDK1 DAPK2 POLR2G MOCS2 DCK PTCRA METTL1 NQO1 CREM RWDD1 NDUFB4 LY96 TRIM25
EXOSC9 GABRR2 PLIN1 DCSTAMP AQP2 BMP8A INSL4 CYBRD1 CDKN3 ATP5MG P2RX2 CHMP2B PTP4A1 HOXB13 KRT33A SV2A ADI1 RAB31 MRTFB CLEC7A PMS2P5 CD1B LILRB1 NDUFC1 GPR35
LST1 JMJD7 MIR9-1HG CAPZA2 SLC18A2 INHA ATP5PO HLA-DMB FHL3 MXRA8 SLC35E3 COXFA4 NDUFB1 CMC2 CASP5 MRPS11 GALE RBM47 MAGEC2 KLF5 SLC39A9 BRD7P3 CD1C EMC8 PGM5
KPNA5 DMXL2 RBX1 AKAP4 COA3 ITGB1BP1 IFNB1 SCN4A CD68 SH2D1A RAMP1 DUSP13B NSUN3 ASB7 TRIM23 DERA MUC1 NFU1 SASH3 PHEX SNX5 CR2 TMEM106B IRF5 HIF1A
BCL2A1 SNRPD1 PPIC SDHC TSHR CARD14 CD40LG LSM2 ETF1 RCHY1 G0S2 RPL26L1 SUMO4 ABCG4 RABGAP1 HSPB7 CD177 SLC18A3 GINS2 DCLRE1B SURF1 PAX9 SCN2A MAPKAP1 GPR32
PMS2P3 KLHL12 GNA13 CTDSP2 SNRPG DDO SEC11A KCNA2 LDHC COX7B MEA1 COQ2 HIPK3 ITGAE TMEM106C RNASE6 CHCHD2 SNRNP25 SLA MPP1 CTBS NOX1 IDH3A POP4 CHRNA3
EDA CIAO1 WDR48 ZNHIT3 GPN1 PUS3 CTNNA3 SLC38A6 LRRC61 RBPJL ARL4A TMCO1 ASMT PTPRO TMEM242 ELOB RPA2 RPE PCDHB3 CLEC4A HOXB9 TOMM22 FKBP3 NDUFB3 C5AR1
SLC11A1 C19orf53 CRBN CCNH RTF2 INKA2 ARPC3 MED18 EXOSC4 HPSE LYRM9 SKIC8 CXCR3 NUP85 RTRAF POLR3K ABCC3 FCGR2A KRT33B AMD1 HOXD9 PSMC6 IQCK OAZ2 CDKL2
PRPF18 MECR GATD3 CEACAM7 B4GAT1 RNASEH2A TIMM9 MALL SLC50A1 PARP16 CD209 NELFCD CNIH1 CREBL2 CST8 CSDC2 ATG5 SLIRP DYRK4 NOTCH4 COMMD9 CRYGA LYRM4 KRT10 GIPC1
